PARN
Homo sapiens, CM4AI KOLF21J CRISPRi Gene Perturbation Atlas, Harmonizome

Up-regulated genes (301):
AKR1C2, LAX1, KCNV1, EIF2D, MSMP, IL32, NT5C1B, SERPIND1, ADNP, CHRNA6, ARHGEF7, PMP22, PPP1R3C, PCDHGA3, SLC39A5, ANKRD53, RAB40A, POU2F3, PAX5, DBN1, METTL24, MTTP, ZNF804A, PTPRK, TMT1B,
DCAF4L1, SERPINB5, PCSK1, PLEKHD1, DYRK2, RNF168, C6orf62, ZNF524, RCHY1, ISL2, SCN11A, ALOX12B, ERFE, KCNH4, CFAP276, ZNF561, SLC22A11, AGXT, C8orf33, ERICH4, P2RX6, NAT2, C9, LAMA4, MYOCOS,
DEGS2, RGSL1, ACER2, STOML1, CGRRF1, COLEC10, ARMCX4, KHNYN, MAMDC4, STEAP3, KLK4, RDH12, MCF2L2, SFTPC, ATP13A4, TMEM176B, CSGALNACT2, PITX2, SLC52A1, BST1, ZNF225, ARSA, G6PC3, ZNF816, VCF2,
C9orf153, TAPBPL, C17orf114, HAPLN1, TNFSF15, MAGI3, ARID1B, CNKSR1, NME8, TNFRSF10C, TSLP, C8orf48, SCIN, PARP15, C2CD4D, SLC51B, SPINT4, FBXO9, OR6B1, FPR1, CELF3, UPP2, ANKRD7, CCDC9B, ALX1,
NME5, KLLN, RFPL2, CMPK2, GFRA2, TMPRSS13, ADGRA2, TNS4, MANSC1, SOCS5, ZSCAN22, CSTF2, LPO, PAPPA2, PDIK1L, RGMB, SCGN, MMD2, GJA4, PCDHB14, ZNF723, MPP4, OTOP2, C19orf67, FBXL17,
AQP5, OPA1, LCP2, SGK2, NPFFR1, PDE4DIP, MAGEA3, ACOT12, PMS2, TMCC3, ZCCHC12, GABRR3, ELAVL4, ZBTB42, EMILIN1, GTF2A1L, ACOX2, CLIC5, FAM78B, FER1L6, FAM221B, RING1, DGKD, STK39, BMX,
CDKN2A, SDHAF2, OSCAR, MUC20, SMOC2, CYTH4, IZUMO3, CCDC83, HRG, NEK8, ABI3BP, CNR2, THSD1, OR2A12, IZUMO1, TBX20, RASSF10, SBK3, GLOD5, PIK3R4, CTXND1, OR52A5, PAQR6, NPFFR2, DYNC2I1,
XDH, SPDYE6, IL31RA, TEX46, SHISA7, GNRHR, LGSN, SCN3B, CIMIP6, WDR24, DENND6B, IRF8, MICAL2, PRRT1, CFAP54, SLC17A6, IFT38, EIF4EBP2, ANXA9, ZSCAN23, SMPDL3A, PMPCB, NAA40, TMEM72, FDPS,
HGF, SCN10A, SCN9A, CA9, HTR1D, CFAP70, TMEM229A, CA8, CCDC42, CHRFAM7A, POTEJ, PAK4, GARIN2, CCDC170, RGS4, RNF112, PRSS51, MLANA, LGR6, DDIT3, FGFBP2, ELFN1, SLC14A2, ETV7, SPATA9,
SAMD4A, TMEM116, ZCCHC24, IL23A, DNMT3L, LMOD1, CCDC13, MAP3K6, WRAP73, RHCE, STX11, ZNF609, GTSF1, GUF1, SLC35D3, GPR18, CEP295NL, LCN1, PRR22, KLHL35, PGBD4, CLCNKB, GPER1, CFAP58, TLE2,
ZNF584, LITAFD, CRYBA4, TDRD1, ABCC9, PCDHAC1, AVIL, SMCHD1, CD53, LINGO2, CCDC71, SEZ6L, SCIMP, DHX40, GAL3ST1, TCL1A, WNK4, PRDX5, ANGPT4, CSMD3, B3GAT1, RGPD5, TUBG1, CRLF2, ACE,
TUBA3D, PCDHGA1, UGT1A8, TSPAN16, IL22RA1, SULT1A3, FAM178B, ANKRD44, RSAD2, ARID4A, PGAM2, FAM228A, TMEM236, FAM3B, HNRNPH2, ERICH6, DAGLA, SPATA32, CA5A, SOST, ZBTB11, TTC22, XPNPEP3, URB1, ZNF831,
CWH43
